# ENHO

Organism: Homo sapiens
Source: CM4AI KOLF21J CRISPRi Gene Perturbation Atlas, Harmonizome

Up-regulated genes (203):
ACSL5, ACSM5, ADAT3, AK9, ALB, ALDH3A1, ALG10B, ALOX15B, AMDHD2, ANK1, APOO, ARMS2, ASB11, ASGR2, ATOH1, ATP2B2, ATP6V0A4, ATP9B, BHMT2, BRDT, C18orf32, C1QTNF9, C20orf204, C22orf42, C7orf57,
C8orf74, CA8, CABP7, CARD9, CARMIL3, CARNMT1, CC2D2A, CCL25, CCNI2, CCR6, CD34, CD93, CDK5R2, CEBPG, CHI3L2, CHST5, CIMAP1C, CLEC3A, CLRN2, CMTM1, COLEC11, COX6A2, CSAG3, CSRP3, CSTA,
CYP26B1, CYP2D6, CYP2W1, DDC, DDN, DHODH, DHX35, DNAAF6, DRC7, DYNAP, EDAR, EIF2D, EIF2S3B, ESM1, EXOC3L4, FAM163A, FBXO8, FUT6, GALP, GJD2, GPR132, GPR33, H2AC1, HGD, HPSE,
HSD3B7, HTR1B, HTR2A, IGFBP1, IL31RA, IL37, ITGAD, KBTBD13, KCNE4, KCNJ9, KCNK3, KCNK9, KCNN4, KIAA1755, KLHL6, KLK6, KMT2D, KRT80, LAX1, LCN15, LMOD2, LOC122526780, LOC124905976, LOC124906892, LURAP1L,
LYZL4, MADD, MALT1, MBD3L3, MIA, MRGPRX3, MT1X, MUC22, MYBPC1, MYF6, MYOF, NT5C1B, NXNL1, ODF1, OGFOD1, OIT3, OLAH, OPA1, OR11G2, OR4D10, OR52N5, OR6J1, OR7G2, OS9, OSBPL10,
OSBPL5, OTUD6A, OVCH1, P2RY4, PATE1, PAX3, PEX3, PF4V1, PLXDC1, PNPLA1, POU3F2, PPFIA4, PRDM12, PRSS55, PTGDR2, PTGER1, PTPRQ, RBM4B, RFESD, RGPD3, RGS21, RGS4, RNF151, ROPN1B, ROPN1L,
SCN3A, SCPPPQ1, SDHD, SDR9C7, SERPINC1, SFT2D1, SLAMF9, SLC25A52, SLC30A2, SLC35A3, SLC46A2, SP7, SPATA2L, SPINT3, SPMAP2L, SPMIP10, SPRN, SRSF4, SSBP3, STKLD1, STMN4, STRBP, STX11, TAS2R5, TBC1D28,
TBC1D32, TBC1D3I, TBX18, TCERG1L, TG, TGFB3, TLR6, TM4SF20, TMDD1, TMEM170B, TMEM181, TMEM244, TMEM272, TMEM86A, TNFSF10, TRAPPC11, TRIM74, TTC17, TTR, UCN2, VCX2, VN1R1, WASHC5, ZNF302, ZNF471,
ZNF596, ZNF638, ZNG1B
